BRD-K08417745_SID 26681509_A549_6.0_h_88.8_um
Homo sapiens, Harmonizome dataset LINCS L1000 CMAP Signatures of Differentially Expressed Genes for Small Molecules

Set type: small molecule perturbation
Association: gene-small molecule associations by differential expression of gene following small molecule perturbation
Measurement: gene expression by L1000 assay

Increased expression (98):
- PLAT (plasminogen activator, tissue type)
- CCPG1 (cell cycle progression 1)
- CARS1 (cysteinyl-tRNA synthetase 1)
- FHL2 (four and a half LIM domains 2)
- CTBS (chitobiase)
- KYNU (kynureninase)
- SNAI2 (snail family transcriptional repressor 2)
- CTH (cystathionine gamma-lyase)
- PCK1 (phosphoenolpyruvate carboxykinase 1)
- STC2 (stanniocalcin 2)
- SLC7A1 (solute carrier family 7 member 1)
- CCND2 (cyclin D2)
- UPP1 (uridine phosphorylase 1)
- SERPINE1 (serpin family E member 1)
- ATF4 (activating transcription factor 4)
- MAPT (microtubule associated protein tau)
- CXCL2 (C-X-C motif chemokine ligand 2)
- DNAJB9 (DnaJ heat shock protein family (Hsp40) member B9)
- MTSS1 (MTSS I-BAR domain containing 1)
- LDLR (low density lipoprotein receptor)
- HERPUD1 (homocysteine inducible ER protein with ubiquitin like domain 1)
- IFRD1 (interferon related developmental regulator 1)
- IGLJ3 (immunoglobulin lambda joining 3)
- SOBP (sine oculis binding protein homolog)
- PCK2 (phosphoenolpyruvate carboxykinase 2, mitochondrial)
- APOD (apolipoprotein D)
- SPARC (secreted protein acidic and cysteine rich)
- PRSS2 (serine protease 2)
- ITM2A (integral membrane protein 2A)
- CXCL3 (C-X-C motif chemokine ligand 3)
- ATF3 (activating transcription factor 3)
- FBN1 (fibrillin 1)
- DUSP6 (dual specificity phosphatase 6)
- PHGDH (phosphoglycerate dehydrogenase)
- PTGS2 (prostaglandin-endoperoxide synthase 2)
- GCH1 (GTP cyclohydrolase 1)
- TIPARP (TCDD inducible poly(ADP-ribose) polymerase)
- ACSL1 (acyl-CoA synthetase long chain family member 1)
- NUCB2 (nucleobindin 2)
- IARS1 (isoleucyl-tRNA synthetase 1)
- CST3 (cystatin C)
- SERPINA1 (serpin family A member 1)
- WARS1 (tryptophanyl-tRNA synthetase 1)
- FXYD3 (FXYD domain containing ion transport regulator 3)
- KLF2 (KLF transcription factor 2)
- ARHGEF2 (Rho/Rac guanine nucleotide exchange factor 2)
- DDX10 (DEAD-box helicase 10)
- YARS1 (tyrosyl-tRNA synthetase 1)
- ARG2 (arginase 2)
- NEFL (neurofilament light chain)
- TFF3 (trefoil factor 3)
- NFIL3 (nuclear factor, interleukin 3 regulated)
- XBP1 (X-box binding protein 1)
- 1060P11.3
- GRB14 (growth factor receptor bound protein 14)
- TSC22D3 (TSC22 domain family member 3)
- HK2 (hexokinase 2)
- CEBPG (CCAAT enhancer binding protein gamma)
- S100P (S100 calcium binding protein P)
- MT1F (metallothionein 1F)
- AARS1 (alanyl-tRNA synthetase 1)
- KLF4 (KLF transcription factor 4)
- VEGFA (vascular endothelial growth factor A)
- KLF6 (KLF transcription factor 6)
- TFPI (tissue factor pathway inhibitor)
- APOLD1 (apolipoprotein L domain containing 1)
- MICAL2 (microtubule associated monooxygenase, calponin and LIM domain containing 2)
- FGL2 (fibrinogen like 2)
- CYP26B1 (cytochrome P450 family 26 subfamily B member 1)
- PTX3 (pentraxin 3)
- MOCOS (molybdenum cofactor sulfurase)
- DDIT3 (DNA damage inducible transcript 3)
- TNFAIP6 (TNF alpha induced protein 6)
- IGKV3-20 (immunoglobulin kappa variable 3-20)
- TRIB3 (tribbles pseudokinase 3)
- FGF13 (fibroblast growth factor 13)
- LARP6 (La ribonucleoprotein 6, translational regulator)
- DCN (decorin)
- NIBAN1 (niban apoptosis regulator 1)
- TFF1 (trefoil factor 1)
- DHRS7 (dehydrogenase/reductase 7)
- TLR2 (toll like receptor 2)
- IL6 (interleukin 6)
- ASNS (asparagine synthetase (glutamine-hydrolyzing))
- MAOA (monoamine oxidase A)
- IGKV4-1 (immunoglobulin kappa variable 4-1)
- GFPT1 (glutamine--fructose-6-phosphate transaminase 1)
- CD55 (CD55 molecule (Cromer blood group))
- AGTR1 (angiotensin II receptor type 1)
- KLF9 (KLF transcription factor 9)
- PMAIP1 (phorbol-12-myristate-13-acetate-induced protein 1)
- GARS1 (glycyl-tRNA synthetase 1)
- NUPR1 (nuclear protein 1, transcriptional regulator)
- ETS1 (ETS proto-oncogene 1, transcription factor)
- SARS1 (seryl-tRNA synthetase 1)
- CYP1B1 (cytochrome P450 family 1 subfamily B member 1)
- GRB10 (growth factor receptor bound protein 10)
- SHMT2 (serine hydroxymethyltransferase 2)

Decreased expression (37):
CCNF, ID2, HSPB8, GPNMB, GMPR, ID4, LBH, GJA1, RIOX1, ALDH3A1, HPGD, WWC1, RGS1, MEIS1, LAPTM4B, CAV1, AURKA, UPK1B, DNAJB1, SOX4, HSPA8, LYZ, VWA5A, KIAA0232, MXRA7,
ZBTB1, DNAJA1, TXNDC9, PAEP, PNISR, CD24, CCND1, ACTG2, HSPA1A, SRSF2, ID1, HMGN3
